# CRCGN017_MCF10A.TP53.M_24H:P15

Organism: Homo sapiens
Source: Harmonizome dataset Carcinogenome Chemical Perturbation Carcinogenicity Signatures
Set type: small molecule perturbation
Association: gene-small molecule perturbation associations by differential expression of gene following small molecule perturbation
Measurement: gene expression by L1000 assay

cyclophosphamide 11.26 um perturbation at 24 h in MCF10A.TP53.M (Carcinogenome)

Increased expression (11):
ADO AGR2 SQOR MELK INPP4B SNX11 GPER1 TIMM22 ABL1 MPC2 SLC25A13

Decreased expression (14):
VDAC1, KRT14, KDM3A, ITGA10, CBR3, RAI14, C1QBP, REXO2, BPHL, PRPF18, BMP5, STX1A, CCN2, MLLT10
